Organism: Rattus norvegicus
Source: Enrichr library TG GATES 2020 (part 2 of 2)
Set type: genes differentially expressed in rat or human cells and tissues after a compound
Resource: https://toxico.nibiohn.go.jp/english/

Genes, continued:
Cstf3, Cenpk, Acadvl, Nap1l1, Dnajb1, Rnf125, Itih1, Epcam, Rbm4b, Adra2b, Tasor2, Dolk, Mafk, Kdm7a, Stau2, Uba5, Rab3gap2, Lhfpl1, Gtf2f2, Daam1, Mars1, Pus1, Edil3, Cptp, Sec11c,
Ddx10, Zfp57, Stbd1, Adgrg5, Kiaa1671, Csgalnact2, Aldh9a1, Zfas1, Crem, Zbtb18, Uba7, Zfp94, Cryz, Bhlha15, Rdh5, Rpl34, Rhbdf1, IGF1SL2, Pradc1, Pbk, Oser1, Kpna4, Csf1, Cnih4, Sppl2a,
Cped1, Nob1, Fsaf1, Tnfaip1, Polr3e, Acbd4, NAIP3, Lemd2, Zpr1, Lgsn, Tceal1, Slc22a8, Tmem209, Cebpg, Sars1, Lias, Ppp1r27, Sephs2, Dlc1, Tbl2, Slc10a2, Rnf146, Otc, Cyp20a1, Glcci1,
Ube2z, Igfbp1, Atp11a, Smarcc1, Adh4, Smndc1, B3galt6, Smoc1, Parp16, Pcsk6, Prim2, Adamts9, Kpnb1, C1qbp, Lrrn4, Gorasp2, Cfdp1, Cldn10, Ywhab, Tsr3, Atad3a, Dpyd, Fhip1b, Oaz2, Crb3,
Jun, Qtgal, Tyw2, Tubg1, Ptpn23, Ccl26, Rpl19, Nup85, Ost4, Clu, Irgm2, Utp6, Rapgef4, Camsap1, Rarres1, Cyp3a2, Slc22a4, Vcf1, Gga1, Col4a1, Yeats2, Xpo1, Prelid3b, Smad5, Ntmt1,
Poteml2, Atp2b2, Npas2, Hao2, Dtl, Stx5, Ttc28, Ip6k2, GM10698, Trim41, Sh3bgrl2, Magohb, Fcnb, Mbnl3, Cyp2d4, Sgf29, Rbm42, Ccne1, Hdac6, Oaf, Thnsl1, Areg, Igf2bp2, Afg2a, Tmem120a,
Rnf213, Pnck, Hao1, Sdr39u1, Thop1, Esco2, Agpat3, Fam98b-ps1, Hsdl1, Usp39, Tex10, Dstl1, Kin, Hsp90b1, Arap2, Cryl1, Oasl2, Ermp1, Abcg5, Snrnp48, Nupr1, Cd47, Lpcat3, Tubb5, Rab27a,
Mfsd12, Josd2, LOC102550606, Pdcd2l, Aox1, Golt1b, Anxa7, Tax1bp3, U2af1, Purb, Isyna1, Dhps, Col14a1, Naa30, Slc23a2, Eif3c, Clcf1, Fbxo22, Smim24, Fah, Rpl23a, Arhgef15, Zfyve9, Dpp4, Bcl7b,
LOC100913005, Srrd, C1S1, Eif2a, Cgn, Apom, Mmgt2, Sltm, Bub1, Rnf151, Pald1, St3gal6, Arf4, EIF3J1, Maco1, Lrig3, Chd3, Evi5, Nhej1, Siah1, PRSS43, Agmo, Herpud1, Ddx49, Tcirg1,
Ints6, Gopc, Parp9, Rps23, Rala, Sectm1b, Eipr1, Tle2, Akr1c8, Csnk2a2, Ddah2, CGCT, Utp20, Ccne2, Usp36, Aff4, Nim1k, Hook1, Wdr75, Ift74, Nrm, Adgrv1, Yrdc, Slc17a1, Lcnl,
Slc27a4, Abcf1, Ipo13, Tgm2, Mgst2, Tspyl4, Atr, Ica1, Aldh2, Mcmbp, Nubp2, Lipe, Rab32, Rae1, Sf3b5, METTL7A1, Slc22a30, Aldh7a1, Myo1d, Ttc23, Hgd, Acyp1, Slfn3, Pank1, Zfp275,
Ube2d3, Slc19a2, Acot12, Txlng, Alkbh1, Ubl4a, Zfp622, Apob, Nup54, Afg1l, Afg3l2, Kctd13, Tmem163, Dipk2a, Rpa3, Ubfd1, Prps1, Fam3c, Rpl12, Prkab1, Asgr1, Ubash3a, Pik3c2g, Amt, Senp2,
Slc46a1, Sgpl1, Mt2, Rabgap1, Dag1, LOC102550824, Hgs, Ppat, Gmfb, Ppp1r14a, Eif1a, Emp1, Sbds, Ube2f, Mafg, Man1a1, Polr1f, Usb1, Fdxr, Bysl, Mast2, GM13377, Vasn, Zfp143, Rab38,
H1f0, Rnf168, Hectd2, Acss2, Nudt9, Ifit3, Cggbp1, Mdn1, Babam2, Hgfac, Hsd17b12, Ssrp1, Pold1, Aspa, Utp25, Hykk, Csad, Col18a1, Ccnc, Spryd3, Aldh6a1, Ddost, Ppp2ca, Cep76, Rspo3,
Grb7, Masp2, Zfyve19, Dimt1, Flvcr2, Hmmr, Rdm1, Arrdc2, Daxx, Slc35f6, Dnaja3, Usp10, Nifk, Slc22a7, Parva, Dnmt1, Riox1, Rrp7a, Paox, Prkaca, Myc, S1pr2, Rpl13a, Ppib, Bkgd,
Bola2, Apol9a, Anp32b, Klf2, Tnpo2, Akip1, Mal2, Pdia4, Psmc3ip, Apoa2, Lmbr1, Iyd, Zfp36l1, Dhx9, Syne2, Pygm, Nup153, Snx17, Wdr3, Steap3, Afmid, Adtrp, Nme6, Naa40, Slc30a5,
Prss8, C1h10orf62, Akr1c3, Mat2b, RGD1562890, Ift70b, Grb10, Txndc5, Rcor3, Ube2l6, Pros1, Piga, Ndufaf4, C7h19orf25, Ints2, Sat2, Cideb, Mtmr7, Ccdc43, Ccr1, Mblac1, Tnfrsf9, Cd302, Nr2c2ap, Gstp3,
Fmo1, Dnajc2, Actr1b, Tubgcp2, Tma16, Dnmbp, Mcm4, Creld2, Rbm10, Ssr3, C10h5orf15, Sec11a, Nfyb, C1rl, Aqp11, Cct7, Irak1, Stk17b, Fga, Mapre3, Ripk3, Gtpbp10, Klf11, Tfg, Gpm6b,
Ampd2, Gnb1l, Oxnad1, Ceacam1, Slc25a33, Ankrd11, Fbxo45, Odr4, Lyrm1, Cryab, Gbp7, Tmem41b, Sclt1, Ptpn11, Cwc27, Tbpl1, Col5a2, Zbtb21, Hemk1, Vmp1, Fgf1, Pus3, Rin3, Nr4a2, Dpy19l1,
Dlg3, Papola, Gckr, Ehd4, Hinfp, Chd1, Isg20, Gins4, Fam98a, Clcn5, Ppm1k, Abcg2, Pbdc1, Gps2, Sorbs2, Acbd3, Htra2, Ubap2, Rbm19, Myl9, Akirin2, LOC500013, Pck2, Rbbp8, Gla,
Tbc1d2, Thnsl2, Trmt6, Banf1, Mbd1, Tnfrsf21, Prdm4, Smad2, Vars1, Acsl1, B3gat3, Gpatch11, Gorab, 4930503L19RIK, C1h19orf12, Brix1, Cmya5, Niban2, Ddc, Rnaseh1, Klhl24, Tfb1m, Osgep, Nup58, Fahd2a,
Cc2d2a, Qsox2, Foxa1, Mpdz, Ifrd1, Rnf185, Dhdds, Ei24, Ric8a, Tek, DENN2B, Zbtb34, Nat9, Lman1, Irak1bp1, Adora2b, Traf2, Cog3, Wdtc1, Lpin2, Lactb, Bbox1, Zmynd19, Nr4a3, Uri1,
Acsl3, Dek, Fam53a, Snapc3, Dnajc15, Phf20, Anapc15, Mrpl17, Smpdl3a, F2r, Clpb, Ube2j1, Ugt2b7, Dohh, Mcrip2, Albfm1, Ipo4, Rplp0, Odc1, MINUTE, Sfxn5, Shank1, Usp1, Sugt1, Chaf1a,
Nucb2, Mrpl24, Brd1, Slc1a4, Hdac1, Uox, Gulo, Morf4l2, Vxn, Zfp706, Nol7, Desi1, Vamp5, Casp12, Itga6, Dipk1a, Cyp2f4, Zfp385a, Cyp17a1, Nop9, Ciao2b, Sdc2, Hid1, Prkrip1, Rpp25,
Paxx, Slc16a6, Rida, Pabpc1l2a, Kif3a, Zc3h7a, Tjp3, Cdr2, Get4, Timm8a1, Klkb1, Fabp3, Rpl26l1, Zfp703, Ctdp1, Rrp8, Siah2, Polh, Cyp2t1, Selenop, Spata13, Slc68a1, Far1, Slc25a48, Phf7,
Pld3, Zc3h15, Grk2, Cbr4, Prxl2a, Hypk, Ccng2, Dio1, Mdp1, Snx24, Tssc4, Epb41l1, Thap7, Jpt1, Ssr4, Selenok, Lyrm2, Rdh11, Nop53, Cdk2, LOC102550863, Ckap4, Eif2b1, Abcc2, Mro,
Col6a3, Eif1-ps3, Serping1, Dnlz, Nectin2, L3hypdh, Usp33, Ralgapa1, Pold4, Dnaaf5, Rusc2, Cfh, Tcf25, Fnip1, Aftph, Bckdha, Zfand4, Cyp1a1, Psip1, Ppp2cb, Zdhhc5, Cdk1, Rint1, Cct5, Urb1,
Cnrip1, C19h19orf53, Rwdd4, Gng10, Glb1, Haus7, TCPM1, Cep152, Plcxd2, Jmjd1c, Dpys, Upb1, Ajuba, Fcgr1a, Sub1, Cox18, Pes1, Selenos, Cyp4v3, Cwc22, Bnip1, Rtp3, Gapvd1, Eif2s1, Nbas,
Fahd1, Wdr41, LOC102548374, Anxa1, Etv6, Stat5b, Mdc1, Gstt1, Rpp38, Lsg1, Nup155, Qrsl1, Ablim3, Cyp2c22, Tlcd1, Prkcz, Elp1, Selenoh, Kyat1, Tdo2, Spats2l, Poc5, Kif20b, Gpc4, Acot9,
Mccc1, Tsen2, Tbc1d23, Use1, Zcchc10, Mettl14, Ppp4r1, Tmem39a, Guk1, Traf4, Coq10b, Plbd2, Enpp1, Col1a1, Vps16, Otud7b, Nxpe2, Rasl11b, Siral2, Cyp2b3, Apela, Thbs2, Vill, Mdm4, Xpo6,
Edrf1, Rb1, Rfx5, Zbtb4, Plpp3, Plxnb2, Chchd6, Igsf3, Arap1, Tnn, Ubr7, Xtbd1, Slc41a2, Pusl1, Cenpt, Dop1b, Adprs, Llgl2, Plxna2, Mzt1, Sardh, Slc22a17, Tmem109, Angptl4, Mideas,
Sptbn2, Anapc16, Trim5, Exosc7, Cdc37l1, Exosc4, Odad4, Anks4b, Tlk2, Hmox1, Tmem132e, Zfp367, Eprs1, LOC100910424, Lrp11, Cep15, Corin, Bbs5, Ap3d1, Smim14, Rps2-ps10, Pfkfb3, Hnrnpa3, Tbc1d15, Mios,
Gsap, Arcn1, Wdr74, Tgoln2, Kng2, Eif2ak3, Gemin6, Bop1, LOC100910558, Arhgdia, Mrps34, Gnl2, Vsig10l, Asl, Smarca2, Pfdn4, Urad, Pagr1, Rhobtb1, Akr1c12, Elk3, Gstm7, Kmt5a, Zfp612, Dusp7,
Dapk2, Mtmr14, Nefm, Cenpb, Pcdh18, C5l1, Ldhd, Rpl18a, Hyou1, Shc4, Pelo, Ubtf, Gas5, Fbxo33, Cobl, Nherf1, LOC684841, Zfp568, Ubr2, Oplah, Sacm1l, Rab6a, Tcea3, Ccnd1, Nox4,
Bclaf3, LOC102551211, Polr1g, Klf6, Sac3d1, Rab3a, Tsnax, Lamtor3, Ggact, Lsm8, Gtpbp4, Dctpp1, Tp53inp2, Sowahc, Klhl26, Sugct, Ing1, Cep104, Dnajb5, Zfp36l2, Heatr5b, Atg5, Fem1c, Nid2, Ccnd2,
Iglc1, Rangrf, Afg2b, Vcf2, Sec61a1, Snap29, Zfp180, LOC100911038, Slco1b2, Trmt10b, Cd81, Pdrg1, Sec22b, Parp12, Fancl, Cdkn2aip, Odf2l, Ncbp1, Selenoi, Tcf19, Cldn25, Mpst, Rab24, Aida, Pmvk,
Gna14, Ccdc127, Apmap, Otud1, Cherp, Timm13, Rrp1, Mms22l, Por, Atoh8, Deptor, Slc6a9, Ltv1, Aarsd1, Znrf2, Dyrk2, Hgh1, Syngr1, Nr3c2, Cgnl1, Kdm8, Ppl, Isoc1, Dennd2d, Slc10a3,
Kat14, Kif18a, Spsb1, Dtx3l, Il6r, Perp, Suox, Rrm1, Tsr1, Ttpal, Cpne8, Tmlhe, Rapgef2, Lyst, Gstcd, Bud23, Abat, Serpina3l, Mybl1, Urb2, Nsmce4a, Gbp2, Tmem37, Ripply1, Abcf2,
Rnd1, Fam114a1, Col5a1, Nufip2, Rpl35, Cdc20, Fgr, Cetn2, Bmyc, Clpx, Lepr, Fgfr1op2, Ca5a, Lrp6, Gfra1, Col1a2, Hsph1, Gtpbp3, Lrrfip2, Ulk1, Nherf2, Yju2b, Cdt1, Parp14, Slc13a4,
Trit1, Slc4a1ap, Mocs1, Adi1, Dcun1d5, Aldh5a1, Taf1b, Gpatch8, Apol7a, Sox6, Mettl2a, Eif2b3, Kmt2e, Samd9l2, Setd7, Eef1b2, Arsl, Stard5, C9h2orf69, Rnf144a, Mthfd1l, Ipp, Ttk, Tc2n, Cxcl13,
Dgcr8, Tril, Tars1, Mx2, Tada2b, Slc25a21, Tox4, Naa20, Rnf7, DYNLT1A, Ifnar2, Trim24, Nucb1, Vcl, Copz2, Racgap1, Mbnl2, Tdrd3, Fam114a2, Frk, Hacl2, Abhd10, Lsm3, Rnf126, Pdia3,
Rrp1b, Coq4, St6galnac6, Dpt, Slc25a38, Riox2, Ddah1, Jcad, Rps15a, Oas1a, Snx8, Rpl11, Bfar, Reps1, Cnot10, Cfhr1, Gar1, Mlec, Lzts3, C1qtnf1, Zfp219, Pm20d2, Dpy19l3, Pacsin2, Tmem161b,
Abcc4, Irx3, Fbn1, Ralb, Tmem258, Rab7a, Tmed5, Apoa4, Adk, Cirbp, Tmem68, Mpc1, Sema4g, Sfr1, Slc44a1, Zdhhc7, Mthfr, Jade1, Rad23b, Fam149a, Bri3bp, Mkrn2, Pex5, Myadm, Kcnj15,
Vps41, Zfp202, Otud6b, Maff, Rpl22, Ddx21, Acp2, Tmem184c, Mex3d, Serpina3m, Ppip5k1, Arhgef2, Tppp, Akr7a3, Zbtb8a, Fam89a, Cyb5b, Nat8, Pou6f1, Aadat, Mcm5, Alg1, Stip1, Pi4k2a, Adh7,
Proc, Parl, Actmap, Igfals, Copg1, Fzd4, Tnfaip8l3, Fam135a, Pa2g4, Srpk1, Paip2b, Cplane1, Pmm1, Hsd11b2, Thoc6, B2m, Iqgap2, Chpf, Ncoa7, Gss, Ethe1, Sart1, Smchd1, Fxyd1, Nceh1,
Naaa, Pcyt2, Enc1, Slc35e3, Dcaf8, Tpp1, Trnau1ap, Rbm8a, Rab29, Wac, Pithd1, Slc25a28, Adam15, Ndrg2, Wdhd1, Zcchc3, Cyp4b1, ST7-OT3, D2hgdh, Lmo4, Mapk6, Stac3, Mccc2, Hmgcr, Reep5,
Prr15, Fig4, Cd276, Lgals3, Gucy1b2, Wars1, Znhit3, Cct6a, Bco1, Atp5if1, Abhd1, Lypla1, Abi3bp, Slc35c1, Ruvbl2, Dctn2, Smagp, Traip, Ddx18, Vim, Atp6v1b2, Cd22, Myorg, Slain2, Donson,
Dapk3, Rbbp6, Ehd2, Recql5, Fam13a, Cdk7, Slco2b1, Gmppb, Cavin3, Rexo2, Mak16, Eed, Ska3, Atosb, Ngdn, Gpr19, Ikbkb, Abcb1a, Qtman, Rbm17, Tcta, Nr3c1, Khnyn, Gas2, Creb3,
Sult2b1, Ppp2r1b, Hspa14, Slc13a3, Khsrp, Hsf1, Atg101, Btbd10, Ddx27, Smim22, Ncaph, Nt5e, Dao, Eef1akmt2, Zfp958l1, GM14744, Elac2, Rft1, Nup35, Gpr62, Rdh10, Nop16, Yipf3, Cxcl10, Rbm5,
Zfand2b, Fundc2, Wbp1l, Ncapg2, Dact2, Ribc1, Btaf1, Gdf11, C2h5orf22, Metrnl, Fmo4, Men1, Dtx4, Snx14, Myo1c, Slc22a18, Enoph1, Klhl7, Prkra, Cidec, Tfpi, Cxcl12, Prkaa2, Ca3, Nags,
Zfp207, Polr1c, Cdkn1b, Zfp236, Ybx3, Dclre1b, Timcc, Tpp2, Grb14, Sergef, Diaph1, Cct4, Spcs2, Casp8ap2, Umps, Ddx39a, Tsc22d2, Reck, LOC100911553, Shq1, Togaram1, Spmip11, Aldh1a3, Eef1d, Tom1l3,
Vgll4, Slc39a7, P4hb, Rilpl1, Msl3, Cnot11, Mat2a, GM20498, Dhx37, Rnf121, Cks1b, Suclg2, Cog4, Cd82, Pnkd, Cttn, Crls1, Ptprj, Txnrd3, Erp44, Crcp, Pex5l, Map1b, Srgn, Nup160,
Bcs1l, Abcf3, Sik2, Actl6a, Sorl1, Bcar1, Bzw2, Jup, Rif1, Foxn3, Rrs1, Fggy, Fn3k, Shb, Slc25a15, Atxn7l1, Pick1, Fbxw9, Foxred1, Riok2, Tubb3, Tmem106b, Elof1, Senp1, Mrps2,
Chek1, Mipol1, Eef1e1, Fam184a, Slbp, Gmps, Crygs, Asf1a, Sebox, Tgs1, Cpne3, Wfs1, Nup205, Esd, Paqr9, Cux1, Rpl4, Tfpt, Tspyl1, Tkfc, Mup4l1, Sec24b, Anp32e, ZNF436, Calu,
Srf, Vps37a, Bnip3, Ppa2, Gldc, Tdg, Nol12, Lima1, Nid2-ps16, Acp3, Naca, Rcan1, Pafah1b1, Dus4l, Dbr1, Ptprd, Kynu, L3mbtl2, Zbtb35, Ctsc, Ptges3, Ect2, Nsmce3, Orc6, Fkbp5,
Prim1, Scnm1, Pcsk5, Phf5a, Snrpf, Ykt6, Eola1, Nopchap1, Prpf4, Pola1, Vac14, Mgme1, Tubb4a, Awat1, Slc7a11, Pmp22, Sec23b, Apool, Tpm3, Etf1, Gusb, Pex7, Ecrg4, Ywhag, Fam222a,
Nrip2, Ano7, Uqcc5, Rex1bd, Coq8a, Pin1, Csrp2, Timm21, Ywhaz, Mrpl9, Ankrd37, C4h2orf42, Borcs8, Mrpl12, Shank2, Cacna1d, Ttpa, Tceal9, Scrn2, SUPT3, Ghitm, Vma12, Rrbp1, Gtf3a, Rplp2,
Lrrc59, Tinagl1, Chac2, Cimap1b, Swsap1, Arid5a, Trmt10a, Kat7, Yif1a, Dlgap1, Adar, Vipr2, Chchd5, Vps26a, Slc35e1, Stat1, Simc1, Tmem107, Rpl28, Obp3, C5h9orf152, Aplp1, Calml4, RPS3A1, Fastkd2,
Glrx2, Tbccd1, Sh3bgrl, R3hdm2, Trappc10, Mrto4, Veph1, Rnf19a, Rpl6, Idh1, Shprh, Prpf4b, Armc10, Scamp4, Nans, Ssbp1, Vsig10, Fra10ac1, Eif3f, Ttc27, Wdr31, Wdr12, Ttc9c, Narf, Polr1d,
Dad1, Gca, Syf2, GM50478, Arhgap26, Ftsj3, Ubac1, A26C2, Nod1, Ino80, LOC102552343, Pcgf5, Ube2h, Cct8, Igfbp2, Khk, Gnl3, Slc4a7, Mrpl57, Hdlbp, Riok1, Polr3g, Dxo, Chac1, Hikeshi,
Tmed9, Lin52, Ndfip2, Kcnj8, Med13, Tmed3, Spa17, Foxn2, Riok3, SCPRO2, Phldb2, Sulf2, Synpo, Unc119, Atl3, Arfrp1, Hpn, Sash3, Lsm4, Rps24, Loxl2, Fkbp11, C12h12orf76, Lox, Slc10a7,
Pgm1, Mta2, Pafah1b3, Hccs, E2f8, Socs7, Taf5, Mcm3, Commd6, Mrpl55, Cxxc5, Dab2ip, Wwc3, Sirt3, Haus6, Me3, Utp3, RT1-M3-1, Samsn1, Kctd14, Aatf, Arhgdib, Grhl1, Pofut2, Gnai3,
Pklr, Hibch, Serpinf1, LOC501038, Slc27a1, Fxyd6, Fip1l1, Dnajc10, Arrdc4, Pdk4, Zfp874b, Acad9, Glrx3, Rell1, Cul1, Slc13a2, Glyctk, Ammecr1l, Eif3b, Nop14, Arpc5l, Sorbs3, Glt8d1, Sgcb, Dynll2,
Mad2l1bp, Pon3, Naa15, Trmu, LOC102552369, Faf1, Nadk, Capn15, Gadd45b, Abca2, Acot1, Shpk, Trak1, Gmds, Rgs5, Ninj2, Cdca5l1, Coq3, Trim28, Zfp287, LOC102549726, Med21, Cdca2, Exosc9, Plk2,
Prr5, Fat4, Ctsl, Hyls1, Thg1l, Ppp3cc, Ncdn, Vnn1, Srd5a3, Slc20a1, Tns2, Pip4k2b, Meis1, Ptgfr, Rabl2, Ipo11, Col13a1

Set: 24hr ethionamide
